Organism: Homo sapiens
Source: BioGRID ORCS
Library: Avana (CRISPRn, knockout, Cas9)
Format: Pool, negative selection
Genes scored: 17670
Analysis: CERES
Hit criterion: Score.2 (FDR) < 0.05
Study: Meyers RM (2017), PMID 29083409

Hits (2188):
SS18L2, BUB3, PSMB6, GINS2, RAN, EEF2, PSMA1, SF1, PSMB3, PSMD7, CHAF1B, KIF11, TBC1D3C, FAU, WDR82, TRMT112, UTP4, RPL12, MMS22L, PSMD14, SNRPD1, POLR2L, RACK1, RPS20, RPS11,
WDR43, RPL37, ARL2, YRDC, ATP6V1B2, MASTL, RSL24D1, HNRNPK, DPAGT1, PSMA3, LRR1, RRM2, CDC123, SPC24, EIF2S1, NELFB, MAK16, AIRIM, DDB1, POLR2E, PSMA6, RPL23, THAP1, ZPR1, CDC45,
FARSB, PRPF19, DYNLRB1, TUBB, UTP15, DDX49, POLR3A, RPP21, PSMA2, DBR1, KPNB1, DTL, PLK1, CDC23, SARS1, LSM2, SPOUT1, DTYMK, RPL10A, TRNT1, ANKLE2, VCP, ATP6V0C, CDK7, RPS13,
EIF3B, URB1, TXN, MED30, COPB1, ELOB, RPL24, XPO1, RPL4, ETF1, CDCA8, DHX37, PPP1R8, SOD1, SF3A2, EIF4A1, ACTL6A, PHF5A, PPWD1, RPS9, YARS1, DONSON, TOP2A, SF3B4, RPS16,
ARMC7, CHEK1, RPL9, MRPL21, TSR1, SBDS, SNRNP200, TXNL4A, WEE1, GINS1, XAB2, INTS11, PSMB4, CNOT3, MIS18A, RUVBL1, LUC7L3, SYS1, ESPL1, BIRC5, CCT3, TONSL, CCT4, SRSF2, SF3A1,
KARS1, MARS2, SNAPC1, LTO1, SNW1, PCNA, TIMM10, PRELID1, PSMB5, MTBP, POLR1C, SNRPB, PRPF8, PUF60, CDC16, SNRPA1, PPP4C, PRMT1, CPSF4, ALG2, CIAO3, SNRPF, DNAJC17, CHMP6, TRIAP1,
LSM8, OSGEP, POLR2J, ORC6, ALDOA, WDR75, RPS29, SRSF3, AFG2B, AARS1, RPL27, SNAPC5, SLC39A7, RPS3, RBM8A, VPS25, PAK1IP1, SMC2, RPL14, SNRPE, ATP1A1, POLD3, RNGTT, NIP7, NEDD8,
RPL7, ANAPC2, PDCD2, PDRG1, SNRPD2, CWC22, SAP30BP, TUBGCP2, RRM1, SMU1, SDE2, TINF2, FBL, CCAR1, YARS2, NEDD1, TAMM41, GPN1, CTNNBL1, NACA, RNPC3, POLR3H, CDK1, NOP2, RBM22,
SEC61A1, INTS3, NCBP2, PFDN2, ELP5, AURKB, NOP58, RPS17, HAUS5, DUT, POLR2I, RPL8, URM1, HEATR1, RUVBL2, HNRNPU, PPP2R1A, GGPS1, ECD, RPS19, RPL18, CDC27, ANAPC4, POLR3K, DYNC1H1,
SNAPC2, XRCC6, SSU72, RACGAP1, CARS1, EIF3A, CDC5L, RPS15A, PSMA5, ATP6V1F, POLR2B, TARS1, SCAP, BUB1B, MED11, LONP1, SAE1, UBR4, RPS6, CPSF1, RCC1, HSPA9, SF3B3, RFC3, CDC20,
POP5, PSMA7, SMC4, UBL5, TRAPPC1, USP5, PRPF31, NOC4L, NUP85, PWP2, RPL18A, MYC, U2AF1, CLNS1A, EIF3E, YJU2, NARS1, TCP1, PSMC3, RAE1, TIMELESS, RPLP0, NOP16, NCAPD3, COPA,
NMD3, PSMA4, SUPT5H, CLTC, SNRNP25, COPB2, BUD31, DDX56, NOL6, INTS9, PSMC5, WDR18, DNM2, TANGO6, CRCP, HNRNPH1, DDX10, SF3B5, BYSL, EIF3CL, DPH3, NOL9, DHX8, ELP6, PSMG4,
CDC7, CCT2, ADSL, RPL19, ALG11, PCBP1, ATP6V1A, ANAPC11, WDR74, NUP43, NELFA, EXOSC8, RPS25, SBNO1, NUP93, XRN2, WBP11, NVL, RBBP5, RPL13, FNTB, PAFAH1B1, CDK9, RABGGTB, GTPBP4,
NFS1, GARS1, CENATAC, IMP4, EIF1AD, ZMAT2, SEC13, RPLP2, PSMD3, HYOU1, RAD9A, EIF2B2, CTCF, GUK1, CFAP298, RAD21, SLU7, EXOSC6, ILF3, MMS19, PSMD6, SNRPC, RBM17, MAT2A, TRRAP,
IARS1, QARS1, UBTF, GINS4, RRS1, RPS28, POLE, ABCE1, MCM7, DDX55, RPP40, ARIH1, RPL7A, NAA50, SRP14, RPL5, U2AF2, WDR5, CSNK2B, PSMC6, SRSF7, EIF5, POLR1B, EIF3I, PGD,
SUPV3L1, NHLRC2, POLR2A, ZBTB11, TAF6, POLR2D, BMS1, ISY1, PMPCB, DHPS, GAPDH, WDR12, MARS1, LSM7, BRF2, TBCB, COPS6, COPS4, RFC2, RPS24, SOD2, ATP6V1G1, RPS8, HAUS1, EIF4A3,
PSMD4, SNRPG, TBL3, RPL35, GMPS, SRP54, TRAPPC3, POLR1A, RRP12, TUBG1, MRPL39, RSL1D1, VMA22, COPS5, RBM25, INTS4, UBE2M, ATP6V0B, PSMD1, DDX47, RPL32, NDOR1, POLD1, CRNKL1, SFPQ,
INTS5, INTS6, TFRC, CHMP2A, EXOSC10, GTF2A2, NCAPG, ARCN1, SRBD1, ALG1, LYRM4, DYNC1I2, SMG1, RPL3, INTS1, IMP3, SNU13, CENPN, MRPL16, PFDN6, NSF, TBC1D3H, RPS15, RPL11, NXF1,
CIAO1, RPL27A, CDC37, NXT1, ERH, NAT10, NDC80, PABPN1, DHX15, TPX2, PRIM1, MTREX, UBE2N, CENPW, ATL2, RFT1, NUS1, YJU2B, AP2M1, PRPF6, GSPT1, RTCB, YKT6, MCM5, CDAN1,
PRPF38B, MRPL57, NOP56, WDHD1, PCF11, KANSL3, LETM1, SF3A3, NUTF2, DCLRE1B, MAD2L2, CSE1L, TICRR, SUPT6H, UTP3, CKAP5, ELP3, MTOR, HINFP, NOP10, NMT1, SCD, MRPL20, TUT1, METTL16,
PAM16, UPF2, NUDT21, CENPK, NOL10, RBM39, EXOSC4, ELL, TNPO3, PFDN1, COX17, PELP1, TARS2, CCNA2, TARDBP, PRPF38A, HSPA5, RMP64, ACTR2, CHORDC1, DHDDS, ILF2, WDR77, TTC27, RPL31,
KRR1, GET1, TOMM22, CPSF3, CLP1, TTI1, NUP133, RPL17, POLR3F, COG3, ABCF1, NAE1, KIF23, IARS2, CYCS, CHD4, SACM1L, RBM14, AURKA, GPS1, PPA1, DDX54, PKM, CHERP, POLR2C,
RPL38, PDCD11, RPS27A, COPS8, COPE, EMC3, AFG3L2, NR2C2AP, ZNF830, RPS3A, MRPL10, MTPAP, H3C15, PPP1R10, RPAP1, PPAN, OIP5, BANF1, RNMT, TRAPPC11, THOC7, RARS2, RPA3, RABGGTA, CHCHD4,
SSRP1, ACTR6, RPL26, POLR3B, GEMIN5, PSMD13, ISCU, NOC3L, DNM1L, CHAF1A, DMAP1, PHF12, AK6, TPI1, MRPL33, PSMD11, SNRNP70, TSEN2, RPL36, DHX33, RBM28, MRPL18, PCBP2, FDPS, EIF3G,
RBM48, NOP14, POLE2, NRDE2, GTF2B, PMPCA, EIF2B3, TRAPPC4, UTP20, HARS2, METTL3, ACTB, CDCA5, EIF4E, CCNL1, NUF2, GINS3, MRPL43, PGS1, DDX51, AQR, CCND1, PTPMT1, RPLP1, SOX10,
CACTIN, MCM2, TUBA1B, DCTN5, PRELID3B, SF3B1, HNRNPL, RPE, HSPE1, EEF1A1, CYC1, RRN3, DARS1, CDIPT, RBMXL1, NCBP1, SPCS2, CTU2, IPO11, KRI1, PIK3C3, RPS18, MRPS23, SNRNP35, NIFK,
TBCE, SRFBP1, PHB1, EFTUD2, MRPL15, RIOK2, CDT1, IK, IPPK, ROMO1, COPG1, MPHOSPH10, PCID2, DAD1, GNL2, NMNAT1, EIF6, NPLOC4, NSA2, DDX41, SRSF1, STRAP, ST20-MTHFS, ECT2, GTF3C4,
RPS12, AHCY, TAF1C, DNAJC13, POLR1H, INCENP, MRPL4, RPP14, ATP2A2, TAF8, SUPT16H, EPRS1, RIOK1, CIAPIN1, HDAC3, FDXR, DDX42, RPS23, KIN, POLR2K, ESS2, SNRNP27, PPP1R12A, TPT1, BRIX1,
PPA2, EXOSC2, RPS2, MRPL38, SASS6, INTS7, ATR, HSPA14, PSMB2, PFN1, PRPF4, GTF2E1, YBX1, ZNHIT2, POLR2G, NUP205, GPN3, MCM6, CIAO2B, TOP3A, FXN, MOCS3, RPP30, ACTR1A, MRPS6,
SYMPK, TUBGCP3, TERF2, WDR3, BUD13, TTK, NUP98, HMGCS1, GET3, PMF1, CNIH4, CHMP4B, AHCTF1, CUL2, SARS2, WNK1, SHQ1, MVK, RPL37A, LSM6, TEX10, ALG14, ATF4, USP36, RPA1,
PPP1R7, ZEB2, AARS2, GPN2, PPP2R2A, MRPS5, TBCC, LSM4, CDC40, GMPPB, EP400, HSD17B12, SMG6, NSMCE1, KAT8, SMC3, SART1, SNAPC4, DHFR, RPS5, RRP1, HYPK, CCT5, TYMS, MRPS24,
CTDP1, KTI12, SDHD, TSEN54, BUD23, SDHC, MRPL49, SEM1, SCFD1, SRSF10, GEMIN6, RPF1, SF3B2, TRAIP, NAA15, WARS1, PAXBP1, PSMD2, PHB2, TOMM40, PES1, PI4KA, NCAPH2, TOPBP1, LSG1,
MRTO4, NOP9, TTC4, ANKRD20A2P, SRSF11, ACTR8, RBM19, TEDC1, SAP18, NOB1, GTF3A, SNIP1, ARF4, UQCRC2, RPAP2, PYROXD1, MRPL41, UPF1, NLE1, CENPP, ADAT2, BRD4, TMEM258, RPL23A, MYBBP1A,
AASDHPPT, GBF1, COASY, RPN1, USPL1, U2SURP, CCT8, MRPL12, CCNH, PKMYT1, TMED7, MIS18BP1, UBA2, NAPG, NBAS, FCF1, MED8, VARS1, DDX59, AP2S1, NRBP1, TSPYL5, FASN, WDR55, UQCRH,
SIN3A, ZW10, PTPA, UBE2I, EARS2, GCN1, IPO9, SKA3, PPIL4, CPSF2, ELP1, RPTOR, ELP2, CSTF1, EEF1G, NRF1, TUBGCP4, PPIH, MED22, CCNK, SPC25, PGAM1, MRPS21, GRWD1, POLR1E,
MCM3AP, MCL1, EIF3M, VPS41, MED17, EIF2B1, SDHB, BCL2L1, BORA, PSMG3, RPL15, DDX23, HNRNPM, SPRTN, TBCA, JAZF1, TBCD, CCT6A, PPP1R11, GRPEL1, SRRM1, EIF3D, METTL14, URI1, NUP160,
ERCC2, RNPS1, SNAPC3, DDX24, TUBGCP5, MRPL28, BOP1, VHL, RPA2, PRPF3, ZMAT5, NOM1, RPF2, H2BC11, CENPT, ZNF574, H2BC13, NUP62, SKIC8, RFC5, VRK1, PRMT5, POLA2, HAPSTR1, SON,
UFD1, ZCRB1, PMVK, MEPCE, POLR2H, RPIA, NUP88, CMPK1, NCAPG2, PRPF40A, UTP23, RBBP8, PTCD3, RAC1, SGO1, HEMK2, SART3, MNAT1, NUCLEOLIN, MRPS11, SLC25A26, TSG101, TIMM44, FAM25G, RTTN,
TFAM, CMTR1, UBA3, GET4, HSPD1, COPS3, TAF7, TMA16, POLG, C9orf78, PSMC1, HARS1, CEP131, PPP1R2, RANGAP1, CENPA, GLE1, EIF2B4, GTF3C6, GNB1L, MFAP1, RTRAF, DCPS, ATP6V1E1, PWP1,
TOP1, LSM3, DDX20, PSMC2, ELAC2, VPS51, TRAPPC8, INTS8, TFB2M, RMI1, OR4F4, HNRNPC, TTI2, EIF2AK4, SMG5, FARS2, KNL1, COPZ1, EXOSC1, MVD, VIRMA, PRORP, VPS13D, CFAP20, SDHA,
TMX2, EBNA1BP2, RBBP4, CCDC86, CDC42, SEH1L, WDR7, EIF3F, CSTF3, CEP192, SGF29, TTF2, RPS7, DNAJA3, RPS14, PLRG1, PREB, MRPL55, ASNS, AMD1, UROD, EWSR1, MRPS12, MRE11, SMN2,
SNRPD3, POLR2F, NUP54, MRPL14, ENO1, MRPS14, SYF2, AAMP, BARD1, SMG7, NSMCE3, PSMD12, TSLIG3B, ANAPC1, MBTPS1, KDM8, SLC25A3, MRPL13, IDH3A, RPL6, ACO2, UBE2C, BCS1L, POLRMT, MRPL45,
PNO1, DDX11, COPS2, SRF, MED6, ANKRD49, COA7, ZBTB35, GEMIN7, H3C13, DCTN2, TAF5, MAGOH, PSMB7, NDUFAB1, POLG2, SMARCB1, FIP1L1, CUL1, THOC1, PPP6C, RBBP6, ATIC, FOXD4, UQCRFS1,
ESF1, MRPS2, RPRD1B, PNPT1, PPP2CA, MFN2, LARS2, MAU2, DHX9, SRP9, SLC7A6OS, DOHH, XRCC5, FARSA, VMP1, NUDC, EMC1, ARHGEF7, RPAIN, DCTN3, XPO5, CEBPZ, MRPS18B, VPS28, DCTN6,
ZNF492, PAICS, EXOSC5, UBAP1, NOL11, HSCB, LTV1, GFER, RTF2, SNUPN, TAF1B, MCM4, MRPL32, C19orf53, MDN1, YEATS4, TUBB8, DNAAF10, WDR1, RCC1L, TUBA1C, PAK2, DPH2, NUBP1, DNAJC8,
IPO13, UTP25, PNKP, POLR1F, DENR, RPUSD4, THAP11, MTG2, ATRIP, PRDM10, GTF2H4, EIF3H, PAF1, STAMBP, EIF4B, THG1L, DIS3, OGDH, CYB5B, MRPL17, ANAPC5, PDAP1, DPH1, MRPS16, MRPS22,
NOLC1, NUP153, FAM86B1, RRP15, GTF3C5, GLMN, PSMC4, TWNK, ATP6V1H, ATP5F1D, GTF3C1, RPL34, COA6, RPP38, CDK13, NOL12, NELFCD, POP1, NDUFS5, CEP43, MRPS10, POLD2, CDC6, THOC3, SPCS3,
CAPZB, SNRPB2, CINP, MAD2L1, CCDC174, TXNL4B, CNOT1, HAMP, IPO7, GEMIN4, BAP1, MED18, STIL, ZC3H18, CDK2, BRF1, PRKACA, RPL36AL, PDCD5, FERMT2, ZNHIT6, GADD45GIP1, ARGLU1, SUGP1, EFL1,
MCM3, MED4, CHMP5, SMARCA4, RAD51D, UTP18, KAT5, USP7, POP4, RBX1, SRCAP, MIPEP, USP8, HAUS6, POTEG, COX7C, MRPL23, ATP6V1C1, SPTSSA, XRCC3, TERF1, DDX21, PLK4, VARS2, ALDH18A1,
EEF2KMT, RFK, PPAT, IFITM3, DHX36, FMC1-LUC7L2, KRABD5, TSEN34, NUP214, CDC73, FEN1, PSMB1, E4F1, MIS12, NUP155, RPN2, NFYC, ISCA2, BRD2, SRP68, ACLY, CRTC3, MRPL27, HJURP, ARFRP1,
PTDSS1, RBAK-RBAKDN, PPIE, DR1, TOMM20, SETD1A, EEF1B2, EMC2, PPARGC1B, NHP2, ZNF407, AKIRIN2, RAD51, DDX1, TRMT61A, SRP72, DICER1, AFG2A, MRPL9, GABPA, RPL7L1, ANAPC13, PLA2G10, SRP19, H2BC6,
MRPL53, LRPPRC, TADA3, GALP, SENP6, MRPS26, EIF5A, AQP7, NAPA, VPS33A, UTP11, RGPD6, CNN2, TPR, ASPM, CENPH, NUBP2, NKAPD1, CTR9, GFM1, NOL8, TIMM23, CRLS1, NPIPA1, CDK11A,
NAA35, SEC61G, EMC7, GLRX5, TGS1, ZWINT, MRPS7, DNAJC9, DDX27, SAMM50, PTP4A1, ZC3H10, NCAPD2, PRC1, NAA25, EIF4G1, NDUFA11, RPL17-C18orf32, EXOSC7, THOC5, METTL17, EXOSC3, PELO, LARS1, SMC5,
SLC4A7, HAUS4, SEC16A, BRAF, HAUS3, MTMR6, KCTD10, COX5B, ADSS2, DNAJC11, ACACA, TCOF1, CHCHD1, BANP, NSUN4, LINC03124, NDUFB6, SNF8, TOMM70, ALYREF, NFYB, EIF2B5, SEC63, CWF19L2, 729574,
LENG8, DDX6, MRPL40, DPH6, GTF2E2, PPP1CB, EIF3J, MRPL35, MED28, DRAP1, H2AC20, RAD51C, PRPF18, COX6C, NPM1, RPSA, REV3L, PHAX, CSNK1A1, RNF20, TRAPPC5, CRTC2, STX18, PCNT, STX5,
MRPS9, ACTR10, DDX18, DNLZ, ADRM1, URB2, MED7, PTPN23, SRRM2, YY1, TUBE1, TUBGCP6, HLA-C, TLN1, WDR73, ITPK1, UBE2L3, RAD17, OSBP, PRKRIP1, IFITM2, TEN1, TP53RK, GJA3, BCLAF1,
TFIP11, ORC5, TELO2, SINHCAF, SLC25A10, RRP9, MCMBP, NPAT, RBM42, BRCA1, ATP5MF, WTAP, KCMF1, WDR83, OTOP1, SKP1, GPHRA, CFDP1, DOLK, MAPK1, ACIN1, COG2, NDUFB10, CENPE, PRKRA,
INTS14, DAP3, SURF6, SMNDC1, H2AC4, EMC4, DARS2, MRPS25, INTS10, YEATS2, VPS18, MYBL2, NAF1, FNBP4, DNTTIP2, RCL1, SUGT1, LCMT1, SLC38A2, SRRT, CUL3, WDR46, ISG20L2, NDUFB7, H2AX,
MRPS28, GTF2H1, ATP5ME, TRPM7, SDHAF2, MAPRE1, MRPS27, QRSL1, ALG1L1P, EPC2, FAM32A, MRPL54, TIMM13, AGAP6, ATP5F1C, ZC3H8, UBIAD1, MRPS35, CLSPN, WDR70, KANSL2, OST4, UQCRB, PSME1, POT1,
WWTR1, RPS21, DPH5, DPY19L2, SKP2, NOC2L, TADA1, H2BC14, DDOST, PAXIP1, MDM2, LCE1C, NARS2, LAMTOR2, C1D, MCM10, RBM18, RAB18, MSTO1, TPRKB, SF3B6, NDUFA8, PTCD1, PDCD6, ZNF559,
PPIL2, VPS29, UQCRC1, NOP53, CTPS1, PPIA, FH, CLASRP, COX6B1, ZBTB17, DOCK7, HUS1, PDCD6IP, POP7, GTF2A1, ICE1, TAF10, LENG1, TFAP2A, GABPB1, NOPCHAP1, CEP152, SMARCA5, METTL1, ZNF317,
NAA20, THAP12, PAGR1, GOLGA8K, NOL7, PPRC1, POLR3C, SFSWAP, GTF2H2C, SUMO2, CHTF8, CCDC59, SRPRA, VMA12, SEPHS1, MED19, UBR5, MAP2K2, PIK3R4, NDUFS1, MTG1, IFT70A, ARPC4, UMPS, NDUFB3,
RFC4, TIMM29, ELP4, H2AZ1, MED23, WARS2, RUMY2, ZNG1B, CDCA3, ETFB, MRPL48, WSB2, ATP6V1D, NUMA1, COG1, CPAP, STARD7, MRPL2, ATP5F1E, C19orf25, DIMT1, XRCC2, TRUB2, RARS1, DCTN4,
FBXO5, KLC2, TRMT5, ZNHIT3, ATP5F1B, LSM10, VPS37A, VPS72, MYO1H, SEC61B, RNF40, TBP, RPL30, BRCA2, UCHL5, SERBP1, H2BC4, MRPL50, ING3, HSPE1-MOB4, UFM1, CHMP1A, ELOC, CIT, COX5A,
NCAPH, ATP5MG, CYB5R4, CWC27, MALSU1, POLR1G, KRTAP4-2, NUP107, DLST, NUCB1, BDP1, PARN, GTF3C2, SRSF6, TIPIN, NBEAL1, SDAD1, RPL41, MRPL47, PSMG2, ZSCAN20, SLX9, ZFP69B, FNTA, PABPC1,
ZNF236, PET117, HSF1, CCNC, RNF8, NIPBL, ELOA3BP, PRRC2A, COX11, GOSR2, SEC62, SLC35B1, SUPT4H1, OPA1, TSC22D2, OR1J1, MED26, ARPC3, MRPL58, ANAPC15, SPTLC1, KNTC1, EIF4G2, METAP2, NBPF3,
NDUFB9, TAF1D, ELAVL1, SETDB1, GNL3, CDC26, ZNF593, NUDT4, INTS2, AATF, KIF14, GATB, RPL28, IMPDH2, ATP1B3, TICAM2, SNRNP40, ZNG1C, ZNF254, LAMTOR3, TUBD1, KDM2A, TFDP1, HAUS8, DHX16,
DBF4, MRPL19, KRTAP5-7, TRNP1, CNOT2, NDUFAF8, MOG, SLC25A22, DLG1, POU5F1B, TXNRD1, H2AC8, DDX46, CXXC1, OXSM, PFDN4, TRA2B, MRPS18C, WDR24, MRPL34, PDPK1, PFDN5, PPP2R3C, NDUFA10, SRPRB,
CEP85, RER1, MRPL37, OR7A10, SPDYE1, PSMD8, COG8, UBA52, CFD, COX15, HGS, PRKACB, TIMM9, NFRKB, FZR1, PI4KB, RPL13A, TAF6L, OR2T3, EIF1, AURKAIP1, NDUFB4, DHODH, PPIL1, FAF2,
WSCD2, NDUFA2, RRP7A, SCAF1, POGZ, KANSL1, RBIS, GOLGA6A, ANAPC10, COG4, HEATR3, CCP110, KMT2D, ZNF676, TEDC2, POLR3E, NDC1, ZMYND8, DNAJB6, NDUFS8, MRGBP, PNN, DSN1, SPDL1, ORC1,
MTMR9, PTAR1, KHDC4, TIMM22, MED27, LSM5, GTPBP10, RSRC2, FGF10, VPS35, BUB1, TUBB3, RANBP2, DYNLL1, DDX19A, PYM1, MRPL36, UBA5, NDUFAF3, AGAP5, INTS12, KCNC3, MRPS17, ORC3, INS,
ZNHIT1, ZNF382, RPS19BP1, NDUFB8, EPN3, SSBP1, ATAD3B, C1QBP, HMGB1, KIF18A, OBP2A, MRPL3, CHLSN, UBC, ANKRD11, PPP4R2, RBM4, ZNF207, XRN1, CS, SSBP3, WDR33, RPS27, OSTC, AHCYL1,
HOXD13, MED24, GART, DPPA5, PTBP1, NOTCH2NLA, SNRNP48, PRCC, EXOC1, BTF3L4, CRIPTO, QRICH1, OR4F21, ARPC2, H2AC12, VEZT, NDUFA6, UTP6, NPIPB5, DCTN1, ORC4, UBE2G2, NDUFS2, NFKBIE, CENPO,
MRPS18A, FRG1, NDUFS7, PSMF1, NBPF11, BTAF1, TTF1, MTERF3, PSMD9, LSM11, OLFML3, EXOC3, ACHE, EXOSC9, TACC3, RTF1, NOS1AP, SREK1, TAF1A, SEPSECS, PARS2, ZNF253, UBE2S, MRPS34, OR5K2,
UBE2D3, HMGCR, EXOC8, TTC1, FRG2, WRAP53, MED20, KLHL11, CHMP7, ELOF1, ARHGAP1, VDAC2, ADAT3, IFNLR1, PRP4K, TSPYL1, TNNT2, KHSRP, TSFM, COG7, TFB1M, EMSY, BNIP1, CSNK2A3, RNF14,
MRPL44, PPAN-P2RY11, MRPS30, FMO1, PRUNE1, ERCC3, POLR3D, NPEPPS, ZFR, YAE1, ARMC5, SGO2, WDR25, SLC39A10, LURAP1L, TMSB10, CTU1, RFFL, TIMCC, OR7G2, MITF, COX19, CCT7, TMED2, FOXD4L6,
DDA1, TADA2B, TMEM242, GRSF1, CAD, KPNA6, INTS13, CCS, GSTT2B, MRPL22, INO80B, BRK1, EXOC5, LYZL4, PALB2, VPS16, KDSR, GTF2H3, ZNF217, CENPU, PABIR1, COXFA4, INTS15, UQCR10, COQ5,
WDR48, SCAF4, CYS1, MYADM, H2AC6, ZNF816-ZNF321P, USP39, TRMT6, ZFP90, ATP5F1A, GAR1, GOLGA6L10, UNC50, TAF2, ASS1, SLC9B1, COQ4, OR1E2, OR7D4, SKA1, COG6, C19orf67, BPTF, CASC3, ABHD11,
ZBTB7A, GGTLC2, RPAP3, CCNB1, EMC6, STON1-GTF2A1L, NDUFC2, EIF3L, ERAL1, INO80, USP10, LSM12, ITGAV, NKX2-5, SOX9, CHMP3, RPRD2, LEO1, TRMT10C, ZNF468, CCND3, TMED8, KIF2C, USE1, MST1,
TCERG1, GOLGA8R, ABCG1, CAMSAP2, UBAP2L, JMJD6, SPDYE2, WAC, GFM2, CTDSPL2, COX4I1, EIF2S2, COQ7, RNASEH2C, DAZAP1, STRN, CCDC137, GTF2F2, SPATA31A6, ELOA, DDX52, PSTK, SETD1B, H2AC13, FPGS,
DET1, RPL29, NME6, CHCHD2, IRS2, PLEKHG3, MTERF4, TEPSIN, RAB7A, DIDO1, DDX5, TNPO1, ISCA1, PPP1R14B, YPEL5, STT3B, MED21, HSP90B1, RNH1, PDE4DIP, PGM3, GSDMA, TUSC3, DPY30, NCKAP1,
MRM2, CARS2, GREM2, CCDC9, USF2, NSMCE2, NFYA, CIRSR, LIN52, RTEL1, MGAT1, CIP2A, CERS2, ADNP, MRPL46, LAMTOR4, NOA1, DDX28, WDR83OS, CDK4, IYD, TUBA4A, LRRC37B, ARHGAP11A, SAP130,
MED1, TPP2, COX10, TOR2A, DOLPP1, HS6ST1, RHEB, MTHFD1, TIPRL, ATP5PB, TUBA1A, UXS1, CHD8, MRPS31, NELFE, MIOS, NSL1, CCDC12, BRIP1, CCDC106, CEP295, CYP4F11, KIF6, MRPL51, UQCC2,
EGLN1, DNAJC2, YTHDC1, GLRX3, CSDE1, MAD2L1BP, EEF1E1, IPO5, MPHOSPH6, BAG2, HES6, RPUSD3, TBC1D20, BCAS2, SET, TMEM170B, PRAMEF17, FETUB, SLC31A1, H2BC3, AAAS, CHAMP1, CAMLG, TRIR, CNOT9,
VDAC1, CPNE7, FSAF1, TEAD1, COX20, ZNF133, LSP1, KXD1, NPIPA5, TUBA3D, MS4A8, WBP1L, SLC25A1, COG5, NGDN, UBE2O, CTDNEP1, CAND1, GTF2F1, RRAGA, PEF1, EIF5AL1, BCCIP, KIF20A, CEP68,
FTSJ3, HMGN2, TRIM49C, WDR54, C8orf44, H2BC15, CDIN1, CMKLR1, XRCC4, FANCF, PRODH2, H2BC17, RNASEH2B, ZCCHC9, DSCR4, TEFM, TUFM, H2AC18, KIF15, CEP135, EIF5B, KRTAP9-4, ARMH3, UBE2F, ATP5PO,
DDN, RNF115, NUDCD3, CYFIP1, NDUFAF7, ATF7IP, ECT2L, TRMT1, CTC1, SETD2, NDUFB2, VPS52, GRAMD1A, OR7A17, GATC, ARHGAP11B, FOXRED1, CHCHD3, PCYT2, GON4L, AIDA, RNASEH2A, TSLIG1, TBC1D28, MPND,
RBM5, UQCC1, TRIT1, UBQLN1, RRP36, OR2M3, STK40, DNMT1, PSAT1, MXRA7, ABT1, PC, ANKS6

Screen: Cell-essential genes in IGR-1
To identify gene hits at an FDR < 0.05, ORCS estimated FDRs for the CERES Avana dataset using customized gold-standard positive and negative sets of genes. The custom positive set included genes essential in at least 90% of cell lines in both the CERES Avana dataset (PMID:29083409) and the 10 lines included in Bertomeu et al. (PMID:29038160). The custom negative set included genes essential in zero cell lines from one of the two datasets and in <=10% of the other dataset.
Cells: IGR-1 (Melanoma Cell Line)
Setup: Timecourse, 21 Days
Phenotype: cell proliferation
